Organism: Homo sapiens
Source: Enrichr library LINCS L1000 Chem Pert
Set type: genes differentially expressed after treatment with a drug or compound
Resource: https://clue.io/

Up-regulated or higher (49):
AAGAB, ADRA1A, AHNAK, ANKRD12, APOB, ARHGAP25, ATP2B2, ATP6V0C, ATP8B2, BCL2L10, BNC2, CD40, CD81, CD93, CDK6, CDKN2A, CGGBP1, CHN1, CLN3, CLTB, CMPK1, CNPPD1, CPNE3, DSN1, DTNB,
EIF4ENIF1, EP300, FOSL1, GOLGA2, GZMK, HESX1, HOXA11, HS2ST1, IL16, ITGA2B, LILRB3, LINC01565, NOLC1, NR0B1, NR0B2, PAPPA2, PCK2, PMAIP1, PMM2, POU4F2, RPIA, SMC1A, SYNGR3, ZXDB

Down-regulated or lower (85):
- ABCC6 (ATP binding cassette subfamily C member 6)
- ADARB1 (adenosine deaminase RNA specific B1)
- ADRB3 (adrenoceptor beta 3)
- AKR1C3 (aldo-keto reductase family 1 member C3)
- AP2B1 (adaptor related protein complex 2 subunit beta 1)
- APC2 (APC regulator of Wnt signaling pathway 2)
- ARHGAP19 (Rho GTPase activating protein 19)
- ARHGAP22 (Rho GTPase activating protein 22)
- BATF (basic leucine zipper ATF-like transcription factor)
- BIRC2 (baculoviral IAP repeat containing 2)
- CA12 (carbonic anhydrase 12)
- CACNG5 (calcium voltage-gated channel auxiliary subunit gamma 5)
- CALHM2 (calcium homeostasis modulator family member 2)
- CBFA2T2 (CBFA2/RUNX1 partner transcriptional co-repressor 2)
- CBLL1 (Cbl proto-oncogene like 1)
- CCL18 (C-C motif chemokine ligand 18)
- CD3E (CD3 epsilon subunit of T-cell receptor complex)
- CDC14A (cell division cycle 14A)
- CEP76 (centrosomal protein 76)
- CHRDL1 (chordin like 1)
- CHRNA3 (cholinergic receptor nicotinic alpha 3 subunit)
- CIZ1 (CDKN1A interacting zinc finger protein 1)
- CLPX (caseinolytic mitochondrial matrix peptidase chaperone subunit X)
- CLTA (clathrin light chain A)
- CMAS (cytidine monophosphate N-acetylneuraminic acid synthetase)
- COPZ2 (coat protein complex I subunit zeta 2)
- CTDP1 (CTD phosphatase 1)
- DCAF11 (DDB1 and CUL4 associated factor 11)
- DCK (deoxycytidine kinase)
- DHRS12 (dehydrogenase/reductase 12)
- DLGAP4 (DLG associated protein 4)
- DNAH6 (dynein axonemal heavy chain 6)
- DOCK6 (dedicator of cytokinesis 6)
- DOCK9 (dedicator of cytokinesis 9)
- DR1 (down-regulator of transcription 1)
- ECD (ecdysoneless cell cycle regulator)
- ELSPBP1 (epididymal sperm binding protein 1)
- FAIM (Fas apoptotic inhibitory molecule)
- FLJ42627 (uncharacterized LOC645644)
- FNDC4 (fibronectin type III domain containing 4)
- GADD45B (growth arrest and DNA damage inducible beta)
- GJB3 (gap junction protein beta 3)
- GNA11 (G protein subunit alpha 11)
- GNB5 (G protein subunit beta 5)
- GPALPP1 (GPALPP motifs containing 1)
- GRN (granulin precursor)
- GTF2H3 (general transcription factor IIH subunit 3)
- HUNK (hormonally up-regulated Neu-associated kinase)
- HUS1 (HUS1 checkpoint clamp component)
- IDUA (alpha-L-iduronidase)
- IFT122 (intraflagellar transport 122)
- IL6ST (interleukin 6 cytokine family signal transducer)
- KCNJ16 (potassium inwardly rectifying channel subfamily J member 16)
- KIR2DS5 (killer cell immunoglobulin like receptor, two Ig domains and short cytoplasmic tail 5)
- KIR3DL1 (killer cell immunoglobulin like receptor, three Ig domains and long cytoplasmic tail 1)
- L1CAM (L1 cell adhesion molecule)
- LHCGR (luteinizing hormone/choriogonadotropin receptor)
- LRRC15 (leucine rich repeat containing 15)
- MFNG (MFNG O-fucosylpeptide 3-beta-N-acetylglucosaminyltransferase)
- NAV2 (neuron navigator 2)
- NFKBIE (NFKB inhibitor epsilon)
- NOTCH1 (notch receptor 1)
- NPAS2 (neuronal PAS domain protein 2)
- NPHP4 (nephrocystin 4)
- NR4A3 (nuclear receptor subfamily 4 group A member 3)
- PHKA1 (phosphorylase kinase regulatory subunit alpha 1)
- PODNL1 (podocan like 1)
- PTGDR (prostaglandin D2 receptor)
- RADX (RPA1 related single stranded DNA binding protein, X-linked)
- RAP1GAP (RAP1 GTPase activating protein)
- RGS5 (regulator of G protein signaling 5)
- RPA1 (replication protein A1)
- RREB1 (ras responsive element binding protein 1)
- STAMBP (STAM binding protein)
- SYK (spleen associated tyrosine kinase)
- TAF4 (TATA-box binding protein associated factor 4)
- TCF12 (transcription factor 12)
- TCP11L1 (t-complex 11 like 1)
- THAP11 (THAP domain containing 11)
- TIPARP (TCDD inducible poly(ADP-ribose) polymerase)
- TSKU (tsukushi, small leucine rich proteoglycan)
- USP15 (ubiquitin specific peptidase 15)
- XBP1 (X-box binding protein 1)
- XPNPEP2 (X-prolyl aminopeptidase 2)
- YRDC (yrdC N6-threonylcarbamoyltransferase domain containing)

Set: CPC004 HA1E 24H-pifithrin- ?-10.0
